BRD-K21897482
Homo sapiens, Harmonizome dataset LINCS L1000 CMAP Chemical Perturbation Consensus Signatures

Set type: small molecule perturbation
Association: gene-small molecule associations by differential expression of gene following small molecule perturbation
Measurement: gene expression by L1000 assay

Increased expression (352):
RPS23 PPIA CFL1 RPS6KB2 MEPE FANCE ASIC4 STEAP1B ANPEP RPL23A OR1F2P KCNQ4 HOXD10 HROB INPP1 PIWIL2 PDE9A GIPR PSKH1 PDIA5 FGF6 PRRX2 PANK2 OBSCN TAF6L
CCDC33 CCDC134 WNT6 IL36A COASY SLC13A4 POU3F4 EEF1AKMT2 RPS18 PPP1R1A DRD5 RECQL5 HOXD11 CELA2A POLD2 PFKFB4 PRRG3 ADAMTS13 SLC26A1 CLDN15 INSL5 IGF2-AS TPSD1 HNF1A PDXK
ROPN1B MACROH2A2 B4GALT2 WFDC8 NBR2 TGM1 JMJD7 GUCA1B CTRC ADGRB1 GPR173 CHAF1B VGLL1 UBE2E3 CREB1 PYY2 TRAM2 SMC4 ARTN CTRB2 PCDHB3 VAPB TULP1 SEMA4G HOXD9
RPL30 TTYH1 INS CELP LRCH4 TSC22D4 BAHD1 MYRF B9D2 DUSP9 HNF1B PUS3 KMT2D MYDGF CIDEC USP20 PDGFB ALPP PKLR HDAC3 ZBTB7B KCNE2 PBX2P1 RPL7A PCDHGA9
EPN1 MALL ZNF672 SLC5A2 AQP3 LSM6 FNDC8 SLC18A3 SYNDIG1 KCNK5 ZNF814 RAPGEF3 C6orf47 PRDM11 TNFRSF13B GJC2 SCNN1B ZIM2 TMEM134 EMX1 OXT WWTR1 ZNRF4 TUBA3D TP73
SERPINB13 GIPC1 OXCT2 GRIK4 C1QL1 KHDRBS2 NKX6-1 PPIL6 FRS3 KCNF1 DUX4L8 DNAH17 TRIM25 WWC2 TRPC2 TSPYL5 ARHGEF18 GRK1 PDIA2 MAD2L1BP OR2H1 SLC6A11 MROH7 HRH2 MORN1
TUSC2 KRT83 GJB1 PRLH PCDHB13 CRYBG2 GPR132 TONSL OVOL1 CRYGC EFHC1 AQP2 GDPD2 IBA57 HOXD3 IL10RB PLIN1 GSDMD DNAAF8 DECR1 CYP4F12 TBKBP1 MOSPD3 H1-2 SYT5
MSC CXCR2 QTRT2 TMSB10 TNS4 PNPLA2 FIP1L1 RAD9A TUT1 MYH13 AQP7 PYY STAT3 CATSPERZ WDR4 ANXA11 XPO6 DPYSL3 PHKB SLC6A7 TOM1L2 SLC16A5 MAP2 YIF1B FER
GATA4 MTHFR IGFLR1 SMCO4 GJA8 IL18BP NOTCH4 ANKRD2 RNF138 OPRL1 MXD1 AFG2B NOX5 GJA3 CD1B UPK1B CLBA1 AANAT TREML2 OLIG2 ANGPTL8 LRP3 ZNF696 CASP4 TRPV4
CASKIN2 AGPAT2 DONSON PNMA3 SHANK1 TUBA4B CELA3B APH1A CORT DCAF7 SPMAP2 SLC22A8 RAB11B DNASE1L2 ODF1 PLCB2 PCDHGB4 MOB1A NFKBIL1 LPCAT3 CUZD1 SH3BP1 GALR2 CA6 S100A3
NHERF4 FGFR3 FKBP6 FMNL1 DCTD MBD3 ADAM8 STK11 AVP RAB5IF LRFN4 MUC6 TCOF1 PCDHB12 CR1 SAA3P CRTC1 PRB1 SLC6A2 PITX3 RPS2 SPTBN2 PCDHA3 FCMR KLK11
ADAMTSL4 MDFI GPAA1 NMUR1 CRYBB2 CLCN2 PRRG2 ANGEL1 PRKACA PKP3 CPTP CCN5 IGSF3 DTX2 GBX1 ACACB KRT17 AQP5 RXRA IRF4 EYA2 ARFRP1 TSEN34 CENPO CHRNB2
FAM215A NADK PNOC UPF1 SMCHD1 DST UMPS ZNF629 PDSS2 JPT2 HADHA LSM2 GFUS ATP6V0B DTX3 TTLL12 RMI1 KCNQ1DN SCN5A TAF1C KIFC3 LILRB3 EXOSC9 PYCR3 KLK2
RHO CRACDL GDPD3 SST GDF5 MATN4 NAAA FBXO22 RHOG AQP6 RNF126 ZNF778 TFF2 UBE2J1 LHX3 U2AF1 VENTX KCNH4 FUT7 PCDHB6 SAMD4B RANBP3 PPP1CA OLFML3 TCF21
NFIC CEBPE

Decreased expression (281):
SERTAD3 SCCPDH NPVF PTEN GABRA6 LRCH1 FOXN2 H2BC14 ETFA SLC25A38 DNAJC28 AAK1 H2BC3 KLHL3 APOBEC1 GRM1 GNG13 NIPSNAP3B COL21A1 RRAGB KIAA1549L KMO TRIM48 WRNIP1 PLCB4
GPATCH2L BDH1 MC2R RNF19B STK25 DENND4A IGBP1 AMOT BTG1 CEACAM6 TSC1 ZIC4 LONRF3 LINC00588 CISH ZKSCAN8 CEP112 CXCL10 CLEC1A CRTAM SLC5A4 PPFIA4 HPGDS SNAP91 GABRA4
CTAGE1 SH2B1 POLR1D RAB40B ITGB1BP2 TNFSF15 FAM13A ZNF345 CCDC30 MCTP1 HMGB3 FKBP15 CUL3 MYL4 HLA-F-AS1 LGALS13 LAG3 CCL20 RPA4 FAM114A1 ICAM1 TOPORS EMCN ALDH2 MDM4
ALK CALCOCO1 EN2 M6PR PPFIBP2 SF3B1 HNRNPA1 IFNA5 LATS1 SULF1 GULP1 TPCN1 RELN ARPP21 NRXN3 IKBKE ZNF550 CBLN1 TRAF1 NR2C1 PLA2G4C SCAPER NRIP3 LRRC37A4P CC2D2B
ABCB7 PPP1R12B RGS16 LINC00339 ZNF254 RALA LGALS8 ZNF154 TPX2 HMGB1 ARMC9 BMP6 NSUN7 FYCO1 ZIC3 KCNMB4 DCAF1 NR1H3 DUSP10 RAPGEF4 BNIP3L PCTP FGF12 CSF2RB SERPINB9
TMEM144 CD68 APAF1 PIK3IP1 FOXI1 ANAPC15 RAB26 TRPV1 ABCD2 KCNAB1 SIRT1 SEC31B BTN1A1 ANKRD34C IL33R VLDLR CLK4 IL1RAPL1 HJURP SAMD4A TXNRD1 PANX1 SMAD7 PRKG1 FBXO4
CACNB2 KLF8 STAG3L4 ABLIM1 BSN CENPM LINC01278 HIGD2A GM2A DNM3 EIF2D ABCB1 MEF2C NMBR ACP6 SERPINB1 PDE1C RUNX2 SQSTM1 NONO MRPS15 FAM193B CNGB3 RIMBP2 SLC9A7
CTPS2 BMX TNIP2 PRR14L APOE TSPAN9 NOX4 VPS53 PAIP1 KIF4A RIN2 IFIH1 SLCO1C1 RAD51AP1 FMO5 PPP1R14D CASQ1 OR2B2 CLTA MYOC SEMA3E MMP8 RASSF1 PPP4R2 YARS2
WSCD2 SCGN SCN4A MC5R SUSD5 PTTG1 GTF2F2 MYRIP HNRNPH2 MN1 ITPR1 DCHS1 NXPE3 PECR GRK3 COL19A1 ABCC9 MTMR14 ATG7 SORL1 GPC4 SLC4A1 CCNB1IP1 OGG1 SPEN
ZNF529 SLC7A9 MAP3K7CL PPFIBP1 PHYH DCAF16 NQO2 LETMD1 SLC6A1 TBX5 FSHR PLIN2 LONP1 FLI1 CDKL5 ZNF263 MBNL2 G6PC2 DIAPH3 NR3C2 ANKRD49 SCLY GAL CABYR ZNF484
ZMIZ1 CD72 NMNAT2 SIGLEC6 MMP9 EDEM2 MARK1 ITM2B SIGLEC1 USPL1 PRG2 MAN1A1 MARCKSL1 BTBD8 MSTN THSD7A BTC CYBB ZDHHC3 SLC12A2 KIF20A MRM3 CCNG2 FAR2 ITGA9
SELE ATG14 IL3 TAS2R16 NDUFA10 CEP295
